Organism: Mus musculus (genes given as human orthologs)
Source: Harmonizome dataset GEO Signatures of Differentially Expressed Genes for Gene Perturbations
Set type: gene perturbation
Association: gene-gene associations by differential expression of gene A following perturbation of gene B
Measurement: gene expression by microarray

Increased expression (230):
PRMT2, SLC25A34, FGF5, ACOT9, SLC6A3, SMARCA5, CALB2, PRR16, TRIML1, TEKT5, LRIT2, OSGIN1, ERN2, GPR171, GPR37, TMEM72, PSMA2, MAP3K3, SCGB3A2, MIA2, RASSF9, PLA2G5, PRC1, DENND1A, ACTB,
SERTAD2, TMIGD1, IGFBP1, MAS1, OTOP2, RASSF3, PTCD2, ESRP1, SUCNR1, CAVIN4, IL5, BARX1, MRPS34, TUBB, EEF1G, DCK, RRM2, TMEM35A, GET4, SRPX2, GPX6, WBP2NL, CABP7, CLEC5A, PCGF3,
PUS7, CRYGN, PRSS45P, ELP1, GINS4, MTA3, DLGAP3, TPK1, LOC102723545, PIANP, FASTKD1, WDR7, ANKRD31, TF, PPP6R2, TNIP1, ROS1, ARAP1, CEP63, COX4I1, OPCML, MUSK, ABCC8, ALPK1, FCAMR,
ODF4, SCFD2, RBBP6, CCL13, GAS6, TMOD3, ERICH6B, MORC3, AGMAT, IL31RA, PIGR, BRD9, SLCO1C1, OR5P3, FBXL19, THSD7A, TSHZ2, CYP2R1, ARHGEF2, CALML3, FBXO16, TM6SF1, DEFB116, CST11, CNTN1,
BSN, KCNH7, KCNS3, ACOT1, HIGD1B, IL13RA2, FAM20A, DGAT1, SNRPD1, KCNK4, DLGAP1, LUZP2, FAM90A1, ADAM7, SMC1B, DLEU7, TMPRSS11F, CTXN3, RPS11, TFPI2, GHR, FAM91A1, POF1B, TNNI3K, EDC3,
TBCK, ZUP1, PALB2, GC, CD3G, LHB, STK32B, PIWIL1, PDCD4, DOT1L, RPS10, TINAG, CYP27B1, TBR1, TAAR1, ARL13A, CYP4F12, UCHL1, GPR17, PHACTR4, RBP2, CIRSR, HS6ST3, AGMO, CALML5,
LAD1, GABRG1, DAO, DNAJB7, SEMA3G, DRC4, NLRP10, SOX30, SPATA33, RMND1, NDUFB6, CCNB3, ANO4, ATP6V1B1, MEAK7, DNAJC5G, SRPK2, INPPL1, OR5D16, MSANTD1, HAUS5, CD70, SPACA7, NIP7, OLIG1,
SPRY3, BCAS3, SYT14, RPS8, RPP25L, RETNLB, CFHR1, AATF, NR0B1, PELP1, HEMGN, TMBIM6, KCNK16, SMIM23, FOXRED1, SLC5A7, SPEM1, MUC15, PTPN20, ITGA2, ARHGDIB, TMEM35B, AMACR, CRHBP, DRD1,
MAEL, PPP1R27, CDK8, QPCT, JUN, FOXP4, RAB9B, ESAM, CNOT6, PMPCA, RNASET2, MYH8, ANKS4B, SYCE3, FCGR2A, OTUD6B, PHF1, IKZF4, PIBF1, UNC5A, TMEM154, TPRG1, MARCHF5, PFKFB2, HCLS1,
KCND2, LRIT1, RNF44, SORD, ALDH1A2

Decreased expression (243):
ACAA1 ACSM3 ACSM5 ADAM32 ADAMTS20 ADGB AGTPBP1 ANKZF1 AP3S1 ARFIP2 ARHGAP18 ARHGAP21 ARSJ ASCL3 AVIL B3GAT2 BANF2 BARHL2 BBS4 BET1L BFSP1 BSND BTNL2 C8A CACNA1C
CAMK1 CAMSAP3 CAPN2 CCDC116 CCR4 CD2 CD209 CEBPA CEP126 CERKL CFI CHGA CHST9 CHTF18 CLK4 CNTN6 COMMD1 COP1 CRBN CREB3L3 CREG2 CRYBG3 CXCL10 CXCL17 CXCL6
CYB5R1 DNAI3 DOLK DPY19L2 DTX2 E2F7 EDRF1 EHF EPHA6 ERICH6 ERMAP ESYT1 EXT1 FAM168A FAM47A FAM76B FAM78B FCER2 FDXR FOXD3 FSD2 GALNT13 GALR3 GINS1 GPC5
GPR15 GRIA4 GSTCD H1-8 H4C9 HARBI1 HAS3 HMX1 HOXB7 HSD17B10 HSD17B3 HSPB9 HYCC2 IL25 ISG20L2 JAKMIP3 KCMF1 KCNK12 KCNK2 KDM3B KIF20A KIF3A KLHDC8A KLKB1 KLRC1
KRTAP3-3 KRTAP4-8 LARP4 LCOR LDOC1 LIX1 LMAN1L LOC101929469 LRP8 LRRC73 LSG1 LSM12 MAB21L2 MAOB MATN4 MC2R MCF2L MED16 MGAT4C MOS MOV10L1 MRPL45 MRPS7 MRRF MYF5
MYOCD NACC2 NCAPD2 NDUFA5 NOP14 NOP56 NOXRED1 NRL NUP37 NXPH2 OCSTAMP P2RY10 PAPOLG PBX1 PCDHB2 PCK2 PCYOX1L PDCD2 PDE7A PDLIM7 PGK2 PHKG1 PIAS4 PIP5KL1 PKDCC
PLEKHF2 PLEKHO1 PMP2 POLE POU2AF1 POU4F2 PPEF2 PPFIA2 PPM1M PRPF19 PRPSAP2 PTX3 PWWP3B QRFPR RAB22A RAB30 RAMAC RASSF5 RFTN1 RPA3 RPS5 RPS6KB2 SAMD12 SART1 SAXO1
SCG5 SCGB1A1 SELENOV SELPLG SEPTIN6 SERP2 SERPINF2 SERPINI2 SERTM1 SETD5 SIRT1 SIX6 SKA2 SLC13A4 SLC16A4 SLC26A4 SLC30A9 SLC51A SLC5A3 SLC6A20 SLCO6A1 SMC1A SMCO2 SNUPN SPACA1
SPATA24 SPIRE1 SREK1 SRP14 STAP1 TAS2R1 TBC1D21 TFAP2D TFCP2 TGM4 TKT TMEM200A TMEM207 TNFAIP6 TNFRSF14 TNFRSF18 TPH2 TPSG1 TRIB3 TRIM25 TRIM37 TRIM42 TRPV6 TSPAN10 TTC13
TTI1 UGDH UNC79 URI1 USP2 VARS2 VIL1 VKORC1L1 VPREB1 WDR90 XKR4 XKR5 XRCC1 ZNF354C ZNF454 ZNF511 ZNF667 ZNF879

Gene list: HOXB4_induction_GDS3036_138_mouse_ES cell-derived embryoid bodies (EBs)
Study: GDS3036
Link: http://www.ncbi.nlm.nih.gov/geo/query/acc.cgi?acc=GDS3036
